Experiment: HIPSTR experiment 270
Species: Homo sapiens
Database: LncRNA2Target, expression changes after lncRNA knockdown or overexpression

Genes that go up (984):
ABCA7, ABCB10, ABCC13, ABCC6, ABCD4, ABHD18, ACACA, ACAP2, ACER2, ACKR3, ACOX2, ACSL6, ACTA1, ACTL8, ACVR2B-AS1, ADAM12, ADAMTS7P1, ADAMTSL5, ADCY6, ADIPOQ, ADIPOR1, ADISSP, ADM5, ADO, ADORA2A,
ADTRP, AFDN, AGRN, AGTR2, AHRR, AIMP1, AIP, AKAP12, AKT2, ALOX5, ALPP, AMD1, ANK2, ANKRD30BP2, ANKZF1, ANO7, AP3S1, APCS, APH1A, APIP, APOA1, APOBEC3A, APOBEC3C, APTX, AREL1,
ARFIP1, ARGFX, ARHGAP33, ARHGAP36, ARHGEF9, ARMH1, ARPC5L, ARPP19, ART5, ASB11, ASCC2, ASH1L, ASH1L-AS1, ATF1, ATG13, ATOX1, ATP6V1C2, ATXN1, ATXN7L3B, B2M, B3GALNT1P1, B3GALT5, B3GNT7, BAALC-AS1, BAD,
BAHD1, BANK1, BAX, BCAS1, BCL2L1, BCOR, BCRP2, BEX3, BICDL1, BICRA, BIN3-IT1, BLID, BLOC1S5, BNIP3, BOLA2B, BPI, BRD4, BRINP1, BTBD7, BTNL3, C11orf58, C19orf38, C1RL, C20orf141, C8orf58,
CACNA1C, CACNB2, CALCRL, CALY, CAMSAP1, CAPG, CAPNS1, CAPSL, CARD14, CARMIL1, CASQ1, CBLN1, CC2D2B, CCAR1, CCDC141, CCDC154, CCDC183-AS1, CCDC88C, CCK, CD274, CD40, CD48, CD68, CD69, CDC40,
CDC42, CDH26, CDK18, CDK9, CDKN1B, CDKN2A, CDKN3, CDT1, CELF2-AS2, CENPH, CENPQ, CEP85L, CERCAM, CES1, CFAP107, CFAP43, CFAP46, CFAP47, CFAP74, CHIC2, CHRNA2, CIB4, CLEC3B, CLK1, CLK4,
CLTC, CLTRN, CMKLR1, CMPK1, CMTM5, CNNM4, COL1A2, COL24A1, COMMD1, COPZ2, COQ10A, COQ6, COQ9, CORO2B, CP, CPO, CPOX, CPQ, CRISPLD1, CRY2, CRYBA4, CRYBB3, CSNK1E, CST1, CT47A11,
CTRC, CTSE, CUL9, CUTA, CXCL13, CYP1A2, CYP24A1, CYP2F1, CYP2S1, CYP2W1, CYP4B1, CYRIB, CYTL1, DCAF4, DCAF8, DCTN3, DDHD2, DDRGK1, DDX1, DDX27, DGKQ, DGLUCY, DHRS2, DHRSX, DHX33,
DIDO1, DMKN, DNAH12, DNAH2, DNAH7, DNAJA4, DNAJC16, DNAL1, DNALI1, DPH3, DPM3, DPYSL2, DUSP8, DYRK2, E2F1, ECHS1, ECM2, EDN1, EFHD2, EIF2B1, ELAVL2, ELOA3P, ELOVL6, ELP6, EMC8,
EMG1, EML2, EML5, ENKD1, ENOX1, EPHA4, EPSTI1, ERGIC2, ERICH5, ERLEC1, ERMP1, ERP29, ESX1, ETFDH, ETV3L, ETV6, EVA1A, EWSAT1, FAM157A, FAM162A, FAM204A, FAM3A, FBXL3, FBXL7, FBXO15,
FBXO24, FBXO32, FBXO48, FCAMR, FCHSD2, FCN3, FGF12, FGF22, FGF23, FGF7P3, FGG, FGL2, FHAD1, FLJ12825, FLJ25694, FLJ45684, FLNC, FLVCR1, FLVCR1-DT, FMOD, FNDC3B, FOXR2, FRAS1, FRAT2, FREY1,
FSCN3, FSTL3, FTCDNL1, FTL, FUT9, FXR1, FXR2, FXYD4, FZD8, GAA, GABARAPL1, GABPB1-IT1, GADD45A, GAFA1, GAPVD1, GATD3, GBA1, GBE1, GCFC2, GCKR, GCNT4, GDI2, GEMIN8, GFOD2, GFRA3,
GGT5, GHR, GINS2, GJB2, GLA, GLO1, GLYATL3, GMPPB, GNAZ, GNG11, GOLGA2P2Y, GOPC, GP2, GPATCH11, GPD2, GPM6A, GPN1, GPNMB, GPR173, GPR176, GPR37L1, GRHL3, GRIA4, GRIK2, GRIN2C,
GSK3B, GSTCD, GSTP1, GTF2IRD1P1, GTPBP4, GZF1, H2BW1, HAS1, HBB, HDAC8, HDHD5, HERPUD2, HFM1, HIF3A, HIPK1, HIVEP1, HLA-DQB2, HMGCS2, HMGN2, HMX1, HNRNPLL, HOXA7, HOXB3, HSBP1, HSD17B2,
HSP90B3P, HSPG2, HTR3D, IDS, IFI27L1, IFIT5, IFNA22P, IFRD1, IFTAP, IGBP1, IGSF1, IGSF5, IL10RA, IL15, IL2, IL25, IL33, IMP3, IMPDH2, INIP, ITK, JAG2, JMJD1C-AS1, JMJD4, KCNA1,
KCNE2, KCNE4, KCNG4, KCNJ9, KCNK18, KCNS3, KCNU1, KDM4C, KDM5B, KDM6B, KIAA0586, KIAA0825, KIAA1549L, KIR3DL2, KLC2, KLF4, KLHL14, KLHL15, KLHL42, KLK11, KLRK1, KPNA2, KPNB1, KRABD4, KRT18,
KRTAP1-1, KRTAP3-1, KRTAP9-6, L1TD1, LAMP1, LAMTOR5, LARP6, LBX2-AS1, LCNL1, LDLRAD4, LDLRAP1, LEMD1-AS1, LENG8, LEPR, LETMD1, LFNG, LHFPL2, LIF, LIFR, LINC00310, LINC00467, LINC00511, LINC00544, LINC00574, LINC00942,
LINC01205, LINC01551, LINC01553, LINC01555, LINC02693, LMBR1, LOC100129744, LOC100129869, LOC100130027, LOC100130331, LOC100130938, LOC100131894, LOC100133050, LOC157503, LOC200609, LOC256880, LOC283028, LOC284191, LOC284939, LOC390937, LOC392364, LOC399815, LOC400655, LOC401037, LOC401557,
LOC440896, LOC441179, LOC553137, LOC641510, LOC727799, LOC729159, LOC729609, LPCAT2, LPCAT4, LPL, LRP1, LRP4, LRRC8C, LRRN2, LSM3, LSM5, LSM7, LST1, LUZP4, LYPD1, LYPLAL1-DT, MAGEA6, MAGEB5, MAIP1, MAP6,
MAPK11, MAPK1IP1L, MAPK8, MARCHF6, MARK2, MARS2, MBOAT1, MCF2, MCOLN3, MCUR1, MEAF6, MED6, MEX3D, MFGE8, MFSD8, MGA, MGC12916, MIA2, MICALL2, MICU2, MIER2, MIPOL1, MIR2052HG, MIS18BP1, MKI67,
MLPH, MMP16, MOGAT3, MORF4L2, MPL, MPPE1, MREG, MRFAP1, MRPL9, MRPS23, MRPS26, MRPS30, MRPS6, MRRF, MRS2P2, MS4A1, MSANTD1, MSANTD2, MSH3, MSTN, MTMR3, MTX1, MUC1, MUCL3, MUM1,
MYCBP2, MYL2, MYL3, MYL5, MYO3A, MYO7A, MYOG, MYPN, MYRF, NAB1, NADSYN1, NAIP, NAPA, NAV2, NAV3, NBPF10, NBPF6, NCAM1, NCBP2AS2, NCDN, NDUFA10, NDUFS5, NEBL, NEK7, NELL2,
NEU2, NFAT5, NFKB1, NFKBIA, NFRKB, NGEF, NGFR, NIPA1, NKX1-2, NKX3-1, NMNAT3, NMUR2, NOD1, NORAD, NOS2, NPL, NPSA, NR1D1, NR5A2, NRIP2, NSD1, NSMF, NT5M, NTN1, NUDT17,
NUDT2, OCIAD2, OPN5, OPRPN, OR10H2, OR2F1, OR4F29, OR4F6, OR4N5, OR52B4, OR5K3, OR7G1, OR9A4, ORC6, ORM1, ORMDL1, OSBPL7, OSBPL9, OSCP1, OSGEP, OST4, OTOG, OTULINL, OTX1, P2RY14,
PABPC1L, PADI3, PAEP, PAK6-AS1, PAPLN, PARM1, PARP12, PCDH17, PCDHB12, PCNX4, PDCD2, PEX5, PGAM1, PGAM2, PHB1P20, PHC1, PHIP, PHTF1, PHYH, PI4KAP2, PILRB, PIN4, PITX3, PKD1L2, PKHD1,
PKMYT1, PLA2G12A, PLEC, PLEKHA1, PLEKHB2, PLEKHM2, PLEKHS1, PLPPR4, PLXDC1, PLXNA3, PMCH, PMP22, PNKD, POC5, PODXL2, POGZ, POLR2F, POP5, PPARD, PPFIA2, PPIAP46, PPIP5K2, PPM1H, PPM1K, PPM1L,
PPP1CC, PPP1R21, PPP2R2A, PRAMEF2, PREP, PRKN, PROC, PRODH, PROS1, PRPF38B, PRR3, PRRT1, PRSS56, PRX, PSMB11, PSMB6, PSMD7, PTCD1, PTCD2, PTF1A, PTGR3, PTPRM, PTTG1, PWAR5, PYY2,
QKI, R3HDM2, RAB10, RAB11FIP1, RAB3GAP2, RABAC1, RAD21, RAET1E, RALA, RANBP1, RASGEF1A, RASGEF1C, RAVER1, RBFOX1, RBM12, RBM27, RBM33, RBM5, RCE1, REPIN1, RETREG2, RFC2, RFPL4A, RFT1, RFX3,
RGPD4-DT, RGSL1, RHBDF2, RHOBTB2, RHPN1, RIMBP3, RIOK1, RIPK2, RIPPLY2, RMI1, RNASE8, RNASET2, RNF139, RNF216, RNF34, RNF8, RNGTT, RPH3AL, RPL23AP87, RPL31P11, RPLP0, RPP38, RPS15A, RPS29, RPS4X,
RTL8B, RTN1, RTN4IP1, RTN4RL1, RUNX2, RUVBL1, RUVBL2, RWDD1, S1PR5, SALL4, SAMM50, SAP30, SCAF8, SCAMP1, SCARNA6, SCGB1D4, SCIMP, SCN9A, SCNN1B, SCNN1G, SCP2, SCUBE3, SDF2, SDHD, SEC14L4,
SEC14L6, SEC63, SEMA4C, SENP5, SEPHS1P1, SEPSECS, SEPTIN2, SEPTIN3, SEPTIN9, SESN1, SETD5, SEZ6, SH3RF1, SIN3B, SIRT2, SIRT3, SIRT7, SLC13A3, SLC16A10, SLC16A14, SLC17A5, SLC22A11, SLC38A1, SLC39A10, SLC39A11,
SLC39A6, SLC49A4, SLC66A1LP, SLC67A2, SLC6A18, SLC9A1, SLCO1B3, SLFN12, SMIM11, SMIM19, SMNDC1, SNAP25, SNHG1, SNORA60, SNORA73B, SNTG1, SOAT1, SON, SPAG11B, SPAG4, SPAM1, SPARC, SPATA31H1, SPDYE5, SPG7,
SPP1, SPPL2B, SPRED3, SPRYD7, SRP68, SSPN, SSU72, ST13, ST6GALNAC4, STARD13, STARD4, STAT1, STEAP3, STK32B, STMN3, STOM, STYX, SUCO, SULT1A4, SULT1C4, SULT1C5P, SYF2, SYNCRIP, SYNGAP1, SYNPO,
SYNPR, SYT4, SYT6, TAB2, TADA3, TAF11, TAF1B, TAS2R8, TASP1, TBC1D22A, TBC1D31, TBC1D9B, TBCCD1, TBCK, TBP, TBX15, TC2N, TCERG1, TCF20, TCF7, TDO2, TDRD12, TDRD7, TFG, TGFB3,
TGFBRAP1, THBS1, THNSL2, TIAM1, TICRR, TIGD3, TIMM44, TIPE2, TLN1, TM4SF20, TM7SF2, TM7SF3, TMC6, TMED9, TMEM141, TMEM144, TMEM14B, TMEM14C, TMEM164, TMEM214, TMEM222, TMEM248, TMEM64, TMEM86B, TMOD1,
TMPO, TMTC4, TNFRSF1A, TNFRSF21, TNFRSF6B, TNFSF12, TNNT3, TOLLIP-DT, TOM1L1, TOP2A, TOR2A, TP53AIP1, TP53I13, TP53TG5, TPRX1, TRAF2, TRAF4, TRAM1, TRAPPC5, TRH, TRIL, TRIM32, TRIM37, TRIM49, TRIM53AP,
TRIM56, TRIM78P, TRMT11, TRMT1L, TRPM6, TSC1, TSEN15, TSGA10IP, TSHB, TSIX, TSNARE1, TSPAN32, TSPYL5, TWF1, TYW1B, UBC, UBE3B, UBLCP1, UBXN1, UGT2B4, ULK4, URI1, UROC1, UROS, USE1,
VAT1, VBP1, VCF1, VDR, VLDLR, VSIG10, VWDE, WDR38, WDR43, WDR55, WDR62, WDR74, WDR82, WFDC1, WNT7B, WRN, WT1, WWTR1, XBP1, XKR4, XKR6, XKRYP7, XRN1, YDJC, YJU2B,
ZBTB16, ZBTB48, ZDHHC1, ZEB2, ZFP37, ZFP57, ZFP91, ZFP92, ZIC2, ZNF14, ZNF146, ZNF184, ZNF217, ZNF221, ZNF234, ZNF267, ZNF268, ZNF280D, ZNF331, ZNF45, ZNF510, ZNF555, ZNF579, ZNF605, ZNF615,
ZNF639, ZNF682, ZNF691, ZNF697, ZNF7, ZNF705G, ZNF77, ZNG1E, ZZZ3

Genes that go down (1163):
A1CF, ABCB1, ABCC10, ABCC6P1, ABCE1, ABRA, ACAT1, ACBD3, ACKR1, ACRBP, ADAM3A, ADCY1, ADCY10P1, ADCYAP1, ADM, AFMID, AGBL4, AGMAT, AGPS, AHCYL1, AHI1, AIG1, AIRIM, AKAP19, AKIRIN2,
AKR1C6P, ALDH3A1, ALKAL2, ALPK2, AMDHD2, ANAPC11, ANK1, ANK3, ANKMY1, ANKRD1, ANKRD17, ANKRD18B, ANKRD30A, ANKRD39, ANKRD49, ANKRD62P1-PARP4P3, ANKS3, ANO1, ANXA10, ANXA2P3, AOC2, APBA1, APC, APOB, APOBEC3G,
APOL6, AQP7P1, AR, ARAFP2, ARC, ARCN1, ARHGAP1, ARHGAP23, ARHGAP30, ARHGEF10L, ARL13B, ARL14EP, ARMC12, ARMC3, ARMCX6, ARMH3, ASAP3, ASB13, ASIC2, ATAD3C, ATCAY, ATG14, ATG16L1, ATG4C, ATP2B1,
ATP2B3, ATP5PD, ATP6AP1-DT, ATPSCKMT, AUTS2, AVPR1B, B3GALT2, B3GALT5-AS1, BACH2, BAG6, BAHCC1, BAIAP2, BANP, BBS2, BCAN, BCAT1, BCKDK, BCL11B, BDNF, BECN1, BHLHE40, BIRC5, BIVM, BMP4, BMPR1A,
BNC2, BOLA1, BOLL, BRAF, BRCA2, BRD3OS, BRD7, BSX, BTN3A1, BUD13, BZW2, C11orf42, C11orf91, C12orf76, C18orf21, C18orf57, C1GALT1, C22orf31, C6orf132, C6orf89, C9orf152, CACNA1D, CACNG3, CAD, CADM3-AS1,
CALHM2, CALM2, CAMK2N1, CAMTA2, CAPZA3, CATSPERD, CATSPERZ, CAV2, CCDC170, CCDC18, CCDC51, CCDC54, CCDC83, CCDC85B, CCL21, CCL27, CCL3L3, CCN2, CCNL1, CCNL2, CCR5, CD244, CD27, CD47, CD8B,
CDC25C, CDC45, CDH9, CDHR3, CDK10, CDK13, CDK2, CDK20, CDNF, CDR2L, CDRT15P1, CDX4, CEBPA, CELF2, CEMP1, CENPB, CENPS, CENPVL2, CEP152, CEP95, CFAP144, CFAP418, CFAP91, CFTR, CHD9,
CHEK2, CHGB, CHRDL1, CHRM2, CHST14, CHSY3, CHURC1, CIBAR1, CKS2, CLC, CLCNKA, CLEC2D, CLEC4D, CLPB, CLPTM1L, CMPK2, CMTM2, CNGA2, CNIH2, CNN2, CNNM2, CNPY4, COL11A1, COMMD5, COPB2,
COPS3, COPS5, COQ3, COQ5, CPLANE1, CPN1, CPNE2, CPXM2, CRB2, CRIM1, CRIP3, CRIPTO, CRISPLD2, CRTAC1, CRTC2, CRYGS, CSNK2A1, CSTF1, CTAG2, CTAGE1, CTNND1, CTNND2, CTSV, CWC25, CXCL16,
CXXC4, CYB5A, CYB5B, CYB5R2, CYBC1, CYCS, CYP11B2, CYP19A1, CYP26B1, CYP2J2, CYP4Z2P, CYTH1, CYYR1, DAOA-AS1, DAW1, DBF4, DCAF5, DCHS1, DCLRE1C, DCUN1D4, DDX11L2, DDX52, DEFB103B, DEFB110, DEFB127,
DESI2, DFFA, DGAT1, DGKZ, DHDH, DHRS12, DHRS7, DHX40, DICER1, DLC1, DLEU1, DLG2, DMAP1, DMRTA2, DMTF1, DMXL1, DNAH14, DNAJC21, DNAJC5B, DNAJC9, DNM1P46, DOCK6, DRC2, DRD3, DSCC1,
DSG1, DUSP3, DYDC1, DYNC2H1, DYNC2I1, DYNLT5, E2F2, EBF4, ECD, ECHDC1, EDNRB, EFHC2, EFHD1, EFNA1, EFNB1, EHD1, EID3, EIF2B3, EIF2B5, EIF2D, EIF4B, EIF4G3, ELMO1, ELMOD3, ELP2,
EMC1, EMC10, EMC6, ENOPH1, EPHA5, EPHB2, ERAP2, ERCC5, ERICH6, ERLN, ESCO2, ESR1, ESRP1, ESRP2, EVI2A, EVPLL, EVX1, EWSR1, EXD3, EXOSC3, EXOSC9, EXPH5, EZH2, F2, FAAP20,
FADD, FAM106C, FAM133B, FAM151A, FAM193A, FAM215A, FAM219B, FAM236A, FAM240A, FAM241A, FAM30A, FAM41C, FAM86FP, FANCL, FANCM, FAR1, FBLN1, FBRS, FBXL20, FBXO33, FBXO8, FBXW10B, FCER1A, FCRL3, FDX1,
FGA, FGF13, FGFR1OP2, FIBCD1, FIZ1, FKBP3, FLJ36000, FLJ40606, FLJ41130, FLJ46120, FOXF1, FOXF2, FOXK2, FOXN3-AS2, FRY, FSTL5, FTO, FUCA1, FXYD3, GALNT1, GANAB, GAREM2, GATA6-AS1, GATD1, GDF11,
GEMIN7, GGCT, GGPS1, GID8, GIMAP4, GJB7, GJD4, GK, GKN1, GLDC, GMPR, GNAO1, GNB4, GNG10, GNGT1, GNPDA2, GOLGA1, GOLGA6A, GOLM2, GOT1L1, GPATCH4, GPR39, GPRC5D, GPX3, GREB1L,
GRHPR, GSC2, GSS, GSTM3, GTF2H5, GUCY1B1, H2AC16, H2AC6, H2BC5, H2BC6, H4C1, HABP2, HACL2, HAP1, HAUS2, HAUS6, HDAC11, HDAC7, HDGFL2, HEBP1, HERC5, HEXB, HFE, HK2, HKDC1,
HLA-J, HLF, HMCES, HMGB3P1, HMGCR, HMGN5, HMGXB3, HNF4G, HNMT, HOXA-AS2, HOXA3, HOXC6, HOXD1, HOXD13, HPCAL1, HPDL, HRAS, HRH4, HS3ST2, HSDL1, HSP90AB4P, HTATSF1, HYPK, IBSP, ICAM5,
IDI2-AS1, IDO1, IFITM1, IFNE, IFNG, IFT38, IGHMBP2, IKZF2, IL10, IL15RA, IL17C, IL18, IL34, ILF2, ILRUN, INHBA, INHBE, INKA2, INPP1, INSM1, INSRR, INTS9, IQCN, IRAG2, ISLR,
ITGAM, ITM2B, ITPK1-AS1, IZUMO2, JPH3, KARS1, KAT5, KAT8, KCNK12, KCNK3, KCNK5, KCNQ1OT1, KHK, KIAA0408, KIF15, KIF2B, KIFC1, KLF15, KLF2, KLHL27, KLHL29, KLHL36, KLHL41, KLRG2, KMT2A,
KMT2E, KNL1, KRABD1, KRT17P5, KRTAP19-7, KRTAP21-2, KRTAP4-1, KRTDAP, KU-MEL-3, KYNU, L2HGDH, LACTB2-AS1, LAMA3, LAMB2P1, LAMTOR3, LARP1, LBH, LCK, LCLAT1, LCN2, LDHAL6A, LDLRAD3, LEP, LGSN, LHFPL7,
LHX2, LHX3, LIAT1, LILRA5, LIMA1, LIMD1, LINC00092, LINC00308, LINC00309, LINC00323, LINC00474, LINC00479, LINC00592, LINC00608, LINC00619, LINC00665, LINC00693, LINC01061, LINC01134, LINC01148, LINC01257, LINC01617, LINC01734, LINC01999, LINC02418,
LINC02481, LINGO2, LIPT1, LMBRD2, LMF2, LOC100128006, LOC100128401, LOC100129399, LOC100129840, LOC100130654, LOC100131381, LOC100131497, LOC100131581, LOC100132474, LOC100132495, LOC100132686, LOC100134365, LOC100134368, LOC100505488, LOC100509378, LOC100652764, LOC143188, LOC158434, LOC283038, LOC283516,
LOC284632, LOC286058, LOC339685, LOC399715, LOC400684, LOC401180, LOC401320, LOC401357, LOC441666, LOC645769, LOC648987, LOC728099, LOC728684, LOC729860, LRRC37A6P, LRRC37B, LRRFIP2, LSM12, LTBP1, LTF, LTV1, LUM, LYN, LYPD6B, MAEL,
MAMDC2, MANBA, MANSC4, MAP7D2, MAPK8IP3, MAPT, MARS1, MAST2, MB21D2, MBD2, MCMBP, MCMDC2, MDM4, ME3, MECOM, MED22, MED8, MEF2C, METTL21A, METTL25B, METTL4, MFN2, MGAT1, MGC16142, MIA3,
MICB, MICOS13, MIEF1, MIF, MIMS1, MIR1-1HG, MITF, MLF1, MLLT10, MLLT3, MLLT6, MLXIPL, MMGT1, MMP2, MMP27, MMRN2, MOB3B, MOCOS, MOGAT1, MON1A, MPP1, MRPL18, MRPL19, MRPS15, MSANTD4,
MSC, MSL2, MSRB3, MT1L, MTA2, MTHFD2, MTHFD2L, MTHFR, MTNAP1, MTR, MUC15, MUC6, MUCL1, MX1, MX2, MYBPC3, MYBPHL, MYL9, MYOM3, MYOZ3, MYSM1, NABP2, NASP, NAT14, NAT9,
NBEAL1, NBR1, NCR1, NDOR1, NDST3, NECTIN3, NEK4, NEK8, NEURL4, NEUROG2, NF1P2, NFKBID, NKAPL, NKD2, NKPD1, NKTR, NKX2-4, NOP56, NOTCH4, NPAS4, NPAT, NPB, NPC1, NPPB, NRG3,
NRL, NSG2, NUDC, NUDCD1, NUMB, NUP188, NUP35, NUS1, NXNL2, OAT, OAZ2, OCEL1, OR11A1, OR2C3, OR2M2, OR2T4, OR2T5, OR3A1, OR4C15, OR51I2, OR51S1, OR6C2, OR6C3, OR6C75, OR7A10,
OR7C2, ORAI3, OSGEPL1, OTOA, OTOP1, OTUD7B, P2RX2, P4HTM, PALM, PALM2AKAP2, PALS2, PAQR3, PAQR4, PAQR9, PARD6B, PATE1, PBX1, PCDH18, PCDH9, PCDHB1, PCDHB15, PCDHB19P, PCDHGC4, PCYT2, PDGFA,
PEDS1, PEG3, PFDN6, PGBD2, PHACTR2, PHF19, PHKB, PHTF2, PI15, PIEZO1, PIK3CA, PIK3CG, PIM2, PIP5K1P1, PKDREJ, PKP4, PLBD1, PLCXD1, PLCZ1, PLEKHF2, PLEKHG4B, PLEKHH2, PLEKHO2, PLIN2, PMPCA,
PNISR, PNPLA2, PNPLA7, PNPLA8, POLD3, POLE, POLQ, POLR2M, POM121L4P, POU2AF3, PPIA, PPM1B, PPP1R37, PPP1R3G, PPP2R5E, PPP4R1, PPT1, PRADC1, PRAMEF11, PRAMEF13, PRAMEF7, PRDM2, PRDM4, PRDM6, PRDX1,
PRICKLE1, PRICKLE2, PRKAA1, PRKD1, PRM1, PROX2, PRR5L, PRSS2, PSAPL1, PSEN1, PSG1, PSG5, PSMB7, PSMC1, PSMD6, PSME4, PTCH1, PTCHD3, PTGIR, PTGS1, PTMA, PTPN11, PTPN20, PTPN4, PTPN7,
PUM3, PURG, QPRT, QSOX1, R3HDM4, RAB14, RAB28, RAB42, RAB5IF, RAB7A, RAB9BP1, RABEP2, RABEPK, RABGAP1, RAD51, RAD54L, RAD54L2, RAF1, RALGAPB, RALYL, RAPGEF5, RARB, RASA1, RASD1, RBM12B,
RBM20, RBM22, RBM23, RCOR1, RFC3, RFPL1, RFPL1S, RGN, RGS17, RHOQ, RHOXF2, RIOX2, RNASEH2A, RNF149, RNF152, RNF157, RNF2, RNF222, ROPN1L, RPF1, RPL27, RPL36P20, RPL9, RPLP2, RRBP1,
RRN3, RRP36, RSKR, RSPH1, RSPO3, RTEL1, RTKN2, RTN4R, RTP1, RUSF1, RXFP1, S100A14, S100A7P3, SACK1E, SAMD14, SAMD4A, SAMD9, SARM1, SBK2, SCAND2P, SCARF2, SCEL, SCG3, SCN5A, SCNN1D,
SDCBP, SDCBP2, SDHAF2, SDK1, SELENOP, SELENOT, SENP6, SEPHS1, SERPINA4, SERPINC1, SERTAD3, SETD7, SETP20, SFMBT1, SFRP1, SFTPA2, SGK3, SGO1, SH3BP1, SHMT1, SHQ1, SHTN1, SIDT2, SIGLEC9, SIRPG,
SIX3, SIX4, SLC16A9, SLC23A3, SLC24A1, SLC24A2, SLC25A14, SLC25A20, SLC26A3, SLC30A5, SLC35D1, SLC38A10, SLC45A4, SLC48A1, SLC5A1, SLC67A1-AS, SLC7A14, SLC9A6, SLX9, SMAD9, SMC3, SMG1, SMG6-IT1, SMG7-AS1, SMIM1,
SMIM14, SNAPC3, SNHG32, SNX22, SNX29, SNX6, SOBP, SOCS2-AS1, SOCS6, SORBS1, SOWAHA, SP5, SPAG1, SPAG5, SPATA12, SPDYE2, SPEG, SPIN3, SPINK13, SPMAP2, SPOUT1, SPPL2C, SPRED1, SPTB, SRD5A2,
SRRM4, SRRT, SSR1, SSRP1, SSX3, ST3GAL6, ST7-AS1, STARD3, STAT6, STH, STT3A, STX1A, STXBP1, STXBP2, SUCLA2, SULT1A2, SV2A, SYCN, SYK, SYNE3, SYNGR1, SZRD1, TADA2B, TAF4B, TAFA1,
TARDBP, TATDN3, TBC1D15, TBC1D28, TBC1D3B, TBL1Y, TBX5-AS1, TCAF2, TCAM1P, TCF25, TCL1B, TCTN2, TEDC1, TES, TESC, TEX10, TEX101, TEX26, TGFB1, TGFB2, THG1L, THPO, THUMPD2, TIGD1, TIPE1,
TLR1, TLR2, TM4SF5, TMBIM4, TMEM151B, TMEM167B, TMEM171, TMEM184A, TMEM184C, TMEM185B, TMEM219, TMEM234, TMEM38A, TMEM45A, TMEM9, TMLHE, TMPRSS15, TMX2, TNFRSF19, TNFSF11, TOB1, TOR1AIP1, TOR1B, TOR4A, TP53RK,
TPCN1, TPGS1, TPO, TRAF5, TRIM24, TRIM38, TRIM42, TRIM63, TRIOBP, TRMT13, TRPM3, TSG101, TSPYL6, TTC29, TTC3, TTC39A, TTC7A, TTLL6, TUBA1A, TUT4, TUT7, TVP23A, TXLNB, TXNDC2, TYK2,
U2AF1, UBA3, UBAC1, UBE2J1, UBL5, UBQLN2, UBQLN3, UCHL1, UGT3A1, UHMK1, UIMC1, UNC45A, UNC80, UNKL, UQCRB, UQCRH, URB1, USB1, USF3, USP10, UTP11, VAC14, VANGL1, VARS1, VDAC1,
VDAC2, VEGFA, VKORC1, VNN2, VPS37A, VPS4B, VPS72, VSIG10L, WDHD1, WEE2, WFDC2, WFDC9, WIPF1, WNK1, XAGE3, XAGE5, XG, XIRP2, YIPF1, YME1L1, YWHAEP1, ZBTB11, ZBTB22, ZBTB7C, ZC3H13,
ZC3H3, ZCCHC14, ZCCHC8, ZFP36L2, ZFP42, ZFTA, ZIC1, ZIC3, ZNF138, ZNF160, ZNF185, ZNF2, ZNF24, ZNF250, ZNF282, ZNF382, ZNF385D, ZNF441, ZNF442, ZNF485, ZNF493, ZNF514, ZNF564, ZNF571, ZNF585A,
ZNF587, ZNF594, ZNF624, ZNF644, ZNF655, ZNF721, ZNF749, ZNF75A, ZNF780A, ZNF808, ZNF829, ZNRF2P1, ZYX

Targets reported both ways (97):
- TAPBP (TAP binding protein)
- CCDC125 (coiled-coil domain containing 125)
- IFNLR1 (interferon lambda receptor 1)
- SUMF2 (sulfatase modifying factor 2)
- MAFF (MAF bZIP transcription factor F)
- STAT3 (signal transducer and activator of transcription 3)
- INAVA (innate immunity activator)
- SNRPF (small nuclear ribonucleoprotein polypeptide F)
- CTPS2 (CTP synthase 2)
- PSEN2 (presenilin 2)
- MMP1 (matrix metallopeptidase 1)
- VASH2 (vasohibin 2)
- GNAI1 (G protein subunit alpha i1)
- UQCRC2 (ubiquinol-cytochrome c reductase core protein 2)
- FAHD1 (FAH domain containing oxaloacetate decarboxylase 1)
- ROR1 (ROR family WNT receptor 1)
- FBXO17 (F-box protein 17)
- CEP55 (centrosomal protein 55)
- TRIM55 (tripartite motif containing 55)
- COL15A1 (collagen type XV alpha 1 chain)
- RBM8A (RNA binding motif protein 8A)
- DNAJA3 (DnaJ heat shock protein family (Hsp40) member A3)
- PRKCD (protein kinase C delta)
- PPARGC1B (PPARG coactivator 1 beta)
- SMOX (spermine oxidase)
- MGST2 (microsomal glutathione S-transferase 2)
- SH3YL1 (SH3 and SYLF domain containing 1)
- PRDM13 (PR/SET domain 13)
- STYXL1 (serine/threonine/tyrosine interacting like 1)
- SIAH1 (siah E3 ubiquitin protein ligase 1)
- GAPDH (glyceraldehyde-3-phosphate dehydrogenase)
- THADA (THADA armadillo repeat containing)
- TMEM11 (transmembrane protein 11)
- MS4A5 (membrane spanning 4-domains A5)
- MYH9 (myosin heavy chain 9)
- TAS2R14 (taste 2 receptor member 14)
- MOB1A (MOB kinase activator 1A)
- CDKL3 (cyclin dependent kinase like 3)
- SORBS2 (sorbin and SH3 domain containing 2)
- RCBTB1 (RCC1 and BTB domain containing protein 1)
- ASPSCR1 (ASPSCR1 tether for SLC2A4, UBX domain containing)
- ZSCAN21 (zinc finger and SCAN domain containing 21)
- ALLC (allantoicase)
- HLA-A (major histocompatibility complex, class I, A)
- TNFRSF11B (TNF receptor superfamily member 11b)
- TOP2B (DNA topoisomerase II beta)
- ABCB5 (ATP binding cassette subfamily B member 5)
- TBCD (tubulin folding cofactor D)
- MIR3667HG (MIR3667 host gene)
- GAL3ST1 (galactose-3-O-sulfotransferase 1)
- KRT38 (keratin 38)
- ANKRD54 (ankyrin repeat domain 54)
- KIAA1217 (KIAA1217)
- SOX13 (SRY-box transcription factor 13)
- KIF20A (kinesin family member 20A)
- LOC283788 (FSHD region gene 1 pseudogene)
- HPS3 (HPS3 biogenesis of lysosomal organelles complex 2 subunit 1)
- SLMAP (sarcolemma associated protein)
- UBIAD1 (UbiA prenyltransferase domain containing 1)
- VSTM2A (V-set and transmembrane domain containing 2A)
- UCHL5 (ubiquitin C-terminal hydrolase L5)
- HR (HR lysine demethylase and nuclear receptor corepressor)
- CDCP1 (CUB domain containing protein 1)
- SPDL1 (spindle apparatus coiled-coil protein 1)
- NMNAT1 (nicotinamide nucleotide adenylyltransferase 1)
- DNAAF19 (dynein axonemal assembly factor 19)
- DBH (dopamine beta-hydroxylase)
- MTREX (Mtr4 exosome RNA helicase)
- BRWD1 (bromodomain and WD repeat domain containing 1)
- ZPLD1 (zona pellucida like domain containing 1)
- ILDR1 (immunoglobulin like domain containing receptor 1)
- MGAT4C (MGAT4 family member C)
- PTCD3 (pentatricopeptide repeat domain 3)
- ENTPD5 (ectonucleoside triphosphate diphosphohydrolase 5)
- SOST (sclerostin)
- TBC1D7 (TBC1 domain family member 7)
- HBG1 (hemoglobin subunit gamma 1)
- TTTY13 (testis expressed transcript, Y-linked 13)
- KIRREL3 (kirre like nephrin family adhesion molecule 3)
- CTSC (cathepsin C)
- MRPL22 (mitochondrial ribosomal protein L22)
- HDAC2 (histone deacetylase 2)
- MDH1 (malate dehydrogenase 1)
- GDAP2 (ganglioside induced differentiation associated protein 2)
- AFF3 (ALF transcription elongation factor 3)
- MYC (MYC proto-oncogene, bHLH transcription factor)
- ITPRID2 (ITPR interacting domain containing 2)
- BAZ2B (bromodomain adjacent to zinc finger domain 2B)
- WDSUB1 (WD repeat, sterile alpha motif and U-box domain containing 1)
- PCGF6 (polycomb group ring finger 6)
- PRRC2B (proline rich coiled-coil 2B)
- AKNA (AT-hook transcription factor)
- ATP9B (ATPase phospholipid transporting 9B)
- KRT37 (keratin 37)
- ACO2 (aconitase 2)
- S1PR3 (sphingosine-1-phosphate receptor 3)
- RASSF4 (Ras association domain family member 4)
